Organism: Homo sapiens
Source: Enrichr library L1000 Kinase and GPCR Perturbations
Set type: genes differentially expressed after knockdown, knockout, mutation or overexpression of the named gene
Resource: https://clue.io/

Up-regulated or higher (300):
AAK1, ACOT11, ACVR1B, ADAM11, ADAM22, ADAM30, ADAMTS6, ADCYAP1R1, ADGRB3, ADGRV1, AGFG1, ALK, ALLC, ALX3, ANKRD36, ANKS1B, ANP32CP, APBB3, APC, APLNR, APOL5, ARHGAP1, ARL15, ASMTL-AS1, ATRNL1,
AVPR1A, BAHCC1, BLZF1, BMP5, BTN2A1, BTN2A3P, CABP5, CALML3, CAPN1, CCDC87, CCDC88A, CCDC9, CCR10, CCT8L2, CD68, CDC14A, CDH20, CEP135, CEP41, CFAP74, CHD5, CHRNB3, CHRNB4, CHRNE, CLUL1,
COLQ, CPSF4, CRLF2, CRYBG2, CTAGE11P, DCP1A, DGKG, DHX34, DHX58, DIS3, DKFZP434C153, DLG2, DLGAP1, DMXL2, DNAH17, DNAJC28, DNAJC4, DNASE1, DRD3, DTNB, DYM, EEA1, EFNA2, ENTPD7, EPHA5,
EPM2A, EPS15L1, ERN1, ESR1, EWSR1, EXOC7, F2RL3, FAM224A, FASTKD4, FBXO41, FCAR, FETUB, FEZF2, FGF12, FLJ42627, FMO6P, FZR1, GABRQ, GARNL3, GDF10, GDF11, GJC2, GLRA1, GNL3LP1, GPATCH3,
GPLD1, GPN2, GPR132, GPR157, GPR75, GTF2F1, GUCY2D, H3C6, HHLA1, HIF1AN, HS3ST3B1, HUS1, IDUA, IKBKG, IL23A, IL9R, INCENP, INE1, INO80B, INPP5B, IRF3, ITSN2, IVD, JAK3, JMJD7,
KCNK7, KDM8, KIAA1614, KISS1, KLHL18, KLHL35, KPLCE, KPNA6, KRI1, KRT19P2, KRT37, L3MBTL1, LAIR1, LCMT2, LETM1, LIMS3, LINC01565, LOC100093698, LOC100131532, LOC100272228, LOC157562, LOC441601, LOC730227, LOC79015, MACF1,
MAGEC2, MAP2K7, MAT2A, MAU2, MCF2, MCHR1, MED12, MGAT4C, MKS1, MMP26, MR1, MRPL57, MTUS2, MYBBP1A, N4BP2L1, N4BP2L2-IT2, NCKIPSD, NCLN, NDUFAF7, NEMF, NEUROD2, NFAT5, NFIX, NFRKB, NLRP3,
NPBWR2, NR1H2, NR5A1, NTNG1, NUFIP1, NYX, OPRD1, OR11A1, OR1D2, OR1E1, OR2H1, OR2J2, OR7A10, OR7A17, OTUD4, P2RY4, PARP3, PAX7, PCDH11X, PCDHGA9, PDE6H, PEX5L, PFN1, PHKG2, PIK3R3,
PKNOX1, PLEKHH3, PLSCR2, PML, POLR1F, PPIEL, PRKAR1B, PRR14L, PRRG2, PTPRJ, RAB6B, RAD52, RARS2, RASGRF1, RASSF8, RAVER2, RBM26, RBM34, RHBDL1, RLBP1, RNF17, RNF216, RNF40, RORB, RRH,
RRN3P1, SCAND2P, SCN9A, SCRN3, SEMA7A, SH3BP2, SIK2, SIN3B, SLC22A13, SLC35H1, SLC38A7, SLC49A3, SLC6A2, SLC7A4, SLC8A1, SMG6, SMG7, SMIM2, SOCS1, SP4, SRRT, SSTR1, SSX7, STAMBP, STAT2,
STEEP1, STX6, STXBP5L, SUPT20H, SUPT7L, SZT2, TAAR2, TAP2, TBC1D17, TBR1, THRB, TMPRSS5, TNIP2, TNNI3K, TOP3B, TREML2, TREX2, TRIM13, TRIM26, TRIM45, TRIP11, TRPV5, TTC22, U2AF2, UBE3A,
UBIAD1, UMPS, URB1, USP19, USP27X, VHL, VPS13C, VPS13D, VPS50, VPS53, VPS9D1, WBP4, WNT2B, WNT3, XCR1, YJU2B, ZBTB40, ZNF154, ZNF3, ZNF343, ZNF512B, ZNF550, ZNF696, ZNF816, ZNF835

Down-regulated or lower (300):
AATF, ABCD4, ACADS, ACTG1, ADAMTS8, ADARB1, ADGB, ADGRE3, ADRA1A, ADRB1, AGAP2, AIFM1, AKAP6, AMELY, ANXA7, AP3B1, ARL3, ARMC7, ASIC3, ATP6V0A2, ATP9B, ATXN10, AUNIP, AURKA, BAZ1B,
BIRC5, BMP6, BRSK2, BTC, BUB1, C11orf16, C13ORF41, C3orf36, CACNA1S, CACNB1, CACNG5, CALU, CCHCR1, CCNB2, CCNO, CDC23, CDC25C, CDKL1, CDKL2, CDY1, CEACAM4, CEMP1, CENPM, CFL1, CHRND,
CLSTN1, CLTA, CMC2, CNGB1, CNGB3, COL4A3, COPZ1, COQ7, COTL1, CRACDL, CRYBB2, CRYGA, CSRP1, CTNNA1, CYP20A1, DCAF1, DCLK2, DESI2, DHX29, DICER1, DNAI2, DPYSL2, DUT, EEF1A1, EEF1G,
EFCAB11, EMC8, ENOX2, EPB41L4A, ERN2, ERP44, F11, FAM110D, FGF17, FGF6, FPR1, FRS3, FSHR, FSTL4, GAMT, GBX2, GDNF, GEMIN7, GIPR, GJA5, GLP1R, GPR32, GRM7, GSK3A, GTSE1,
H2BC15, H4C13, HCN2, HJURP, HMMR, HNRNPDL, HOXB3, HOXB9, HTR1D, HTR6, ICMT, ID2B, IFT25, IL2, IL3, INKA2, KATNA1, KCTD17, KIAA0586, KIF11, KIF24, KIF2C, KLF12, KLHL22, KRTAP5-9,
KSR1, LHCGR, LINC01587, LLGL1, LLGL2, LMO1, LOC100287483, LOC100287590, LOC100507164, LOC400084, LOC79999, LOC80054, LPAL2, LRRC75B, LRTM1, MACROH2A2, MAN1A2, MASP1, MBL1P, MELK, MICU1, MLEC, MPL, MRE11, MSL3,
MTMR8, MYC, MYH15, NCAPG, NCAPH, NCAPH2, NCR1, NDUFA2, NDUFAF5, NEK2, NENF, NKTR, NME1, NOVA2, NUDT18, NUP133, NUP188, NUP205, NUP85, NUP93, OCLM, OPA1, ORC3, PARP1, PASK,
PCDHGA11, PDE6D, PDX1, PHF7, PHF8, PIK3R4, PIN1, PKD2L2, PKMYT1, PLAAT2, PLAC4, PLK4, POLR2F, POPDC2, POU3F1, POU3F4, PPARA, PPIH, PPP1R26, PPP1R2C, PPP2R3C, PRDM9, PRKAA2, PRKN, PRODH2,
PRPF40A, PRSS23, PSG11, PSMD1, PSMD2, PSPN, RAB11FIP3, RAB3IL1, RAD51, RANBP1, RBM17, RBMY2FP, RGS9, RHEB, RPGRIP1L, RPL13, RPL13A, RPL15, RPL23AP53, RPL24, RPL27, RPL3, RPL30, RPL35A, RPL37,
RPL39, RPLP0, RPLP1, RPN1, RPS10, RPS12, RPS13, RPS15A, RPS18, RPS19, RPS23, RPS27, RPS29, RPS2P45, RPS3, RPS3A, RPS4X, RPS6, RPSA, RRP8, S100A5, S100A6, SCLY, SCN10A, SCN2B,
SCNN1G, SCTR, SEC14L4, SENP5, SIGLEC7, SLC35A1, SNTB2, SPA17, SPAG7, SPAG8, SPEF1, SYNGR4, SYT5, TAB1, TADA3, TBX10, TCOF1, TCP10L3, TGFBRAP1, TMEM212, TMEM258, TMEM97, TOP3A, TPM1, TPR,
TRAIP, TRBV10-2, TRMT44, TTC12, TTK, TTTY14, TUB, UBE2C, UBE2D2, UBN1, ULBP1, VPS4A, VSX1, VWA7, XRCC6, YIF1B, ZIC4, ZNF148, ZNF197, ZNF280B, ZNF384, ZNF467, ZNF613, ZNF639, ZXDB

Gene set: MAP3K14 knockdown 96h A549
